# ITPR3 knockdown 96h PC3

Organism: Homo sapiens
Source: Enrichr library L1000 Kinase and GPCR Perturbations
Set type: genes differentially expressed after knockdown, knockout, mutation or overexpression of the named gene
Resource: https://clue.io/

Up-regulated or higher (300):
ABL2, ACOT11, ACTR5, ACVR1B, ADISSP, ADORA1, AFDN, AFF2, AFF4, AGGF1, AGRP, AHR, AMELX, AMH, AMN, ANGEL1, AP2A2, AP3B1, ARHGAP26, ASIC2, ASTN1, ATP9A, AVIL, B3GALT4, BICRA,
BLCAP, BTBD8, C11orf71, CACNG2, CADPS, CAPN9, CARD10, CAT, CBX8, CCDC181, CCDC33, CCDC69, CCND1, CCNJL, CCT6A, CD209, CDC20, CDC27, CDK20, CFAP46, CLCN6, CLCN7, CLDN14, CLEC4M, CNBP,
CNGA3, CNOT8, COX6B1, CPLANE2, CPNE3, CROCC, CROT, CUBN, CUL7, CYB5R4, CYLC1, CYLC2, DCAF17, DCAF4, DDO, DDX28, DEDD, DENND6B, DHRS1, DIAPH2-AS1, DIO3, DIPK2B, DLG2, DMWD, DNAAF8,
DNAH7, DNAI7, DOT1L, DRC11, DUSP21, DYM, EDC4, ELMO3, ELOA2, ESR2, FAM215A, FBXO22, FBXW11, FBXW4P1, FGF20, FGF5, FGF8, FOXC1, FRMD4A, FSHB, GAGE1, GAPDHS, GBX1, GDNF, GID8,
GJA4, GLRA1, GNL3LP1, GOSR1, GPATCH2, GRID2, GRK4, GRM1, GRM5, GRM7, GRM8, GRPEL1, GSTCD, GSTO1, GTF2A1, H2BC15, HDAC11, HDLBP, HEATR3, HGSNAT, HMGXB4, HOXD11, HOXD3, HTN1, HTR1F,
HTR3B, IER3, IFT27, IGHA1, IL23A, INTS12, INTS14, IRAK3, ITGB1, JPH3, KCNQ1, KCNQ2, KCTD14, KDM7A, KHNYN, KIF17, KLF5, KLHL1, KLHL36, KRT36, LDHAL6B, LINC00260, LINC00652, LINC02249, LOC100507424,
LYZL6, MAP1LC3B, MAP1LC3C, MAP2K1, MAP2K5, MAP3K13, MARCKSL1, MASP1, MAST2, MED20, MGAT5, MICU1, MMP1, MNS1, MOGAT2, MOSPD1, MRM3, MRPL35, MRPL39, MRPS33, MSMO1, MT4, MYEF2, MYLIP, MYO10,
MYO16, N4BP2L2-IT2, NAA15, NEUROG2, NOS1, NPHP1, NTF3, NUDCD3, NUDT13, OR11A1, OR2B6, OR2J2, OR2J3, OR52A1, OR7C1, OR7E156P, OTUD3, PAX3, PCDH8, PCDHA6, PCDHGA10, PCDHGA3, PDHA2, PGK2, PGS1,
PHGDH, PICK1, PIGV, PITPNM1, PLA2G10, PLA2G2E, PMFBP1, POLDIP2, PPCDC, PPIAL4A, PPIEL, PPM1F, PPP1R2C, PPP1R3A, PPP4R4, PRAMEF10, PRKCE, PRO2012, PRPSAP2, PRR14L, PTEN, RAB40A, RAB40AL, RAD51B, RALY,
RANBP9, RARS2, RAVER2, RBM26, RGL1, RIMS2, RMC1, RNF138, RNF32, RNF8, RPA4, RPS14, RTL8A, SAP18, SCN8A, SIRT1, SIRT5, SLC1A2, SLC20A2, SLC4A3, SLC9A2, SLC9A3, SLC9A5, SMG6, SMIM2,
SNX16, SOX5, SPAG11A, SPARC, SPATA1, SPATA31C2, SRSF5, SSH1, SSX3, ST8SIA2, STAMBPL1, SYN3, TACR1, TBC1D1, TBC1D2B, TBR1, TEF, TFIP11, THBS3, THPO, TIAM2, TJP3, TKFC, TLL2, TNIP2,
TNPO3, TRAPPC9, TRIM10, TRIM15, TRIM23, TRMT9B, TSGA10, TSSK2, TTTY2, TULP2, UBR2, UBXN2B, VAV3, VPS26A, WDR91, WNT3, WSCD2, ZC3H11A, ZFTRAF1, ZNF287, ZNF3, ZNF440, ZNF629, ZNF76, ZNF771

Down-regulated or lower (300):
ABCB8 ABCC4 ABCD1 ACTR6 AFF3 AGRN AGTPBP1 AKR1B1 AMELY ANAPC13 APPL2 AQP6 AQR ARHGAP45 ARID3A ARID3B ARL6IP5 ARPP19 ARRB1 ASB1 ASL ASPSCR1 ATP2C1 ATP5IF1 ATP5MC2
AURKAIP1 AVP B4GALT1 BANP BCL2L2 BMP3 BORA BUB1 CADPS2 CALY CCDC134 CCDC93 CCL11 CCL17 CD40LG CD80 CEMP1 CENPF CENPN CENPO CHAC1 CHD9 CHMP4A CHPT1 CHRNE
CHRNG CIRBP CLEC16A CLN3 CLUHP3 CNKSR2 CNN2 COL4A1 CPNE7 CPSF4 CRYBB2 CSNK1G3 CUL4B CYP2A7P1 DAD1 DAG1 DDC DICER1 DIPK1A DKFZP434A062 DNAJC3 DOCK9 DSCC1 DSTNP2 DZIP3
EEF2KMT EIF2B4 ELAC2 EMC1 EPHX3 EPN1 EVC EXOG EXTL3 EYA3 F5 FAM120C FAM162A FAM163A FAM20B FGF18 FGF23 FGF7 FIRRM FMO6P FOXA1 FXR1 G3BP2 GABRQ GAS1
GIT2 GJA8 GLI2 GNAO1 GNRH2 GSTM2 GSTP1 GVINP1 GYS1 H2AZ2 HERC1 HTR7P1 IARS2 ICAM2 IGHG1 IL12A IL18BP IL36G ILK INSL6 INTS3 ITGB5 JAK3 JMJD7 KCNA5
KCNC3 KIAA0040 KIAA0319 KIF1C KIR2DS1 KLF12 KMT2D KPNB1 LGALS8 LIMS2 LINC03124 LNPEP LOC100294145 LOC79999 LRFN3 LRRC3 LSG1 LSM3 LSM5 MACO1 MAFK MAN1A2 MAP3K12 MBNL3 MCCC1
MEGF6 METTL13 MLL4 MON2 MPPED1 MPZL1 MRPL28 MRPL52 MRPS31 MTMR3 MYCN MYH15 MYL10 MYT1 NCAPD3 NCLN NEUROD2 NEUROD4 NIN NIT2 NKX3-1 NOP14-AS1 NOS1AP NPEPL1 NQO2
NUCB2 NYX OAZ3 OCA2 OR1F1 OR1F2P OSBPL7 OSTM1 OXCT1 P2RY6 PARD6B PDS5B PEX3 PFKFB2 PIEZO1 PIN1 PIP5K1C PKD2L1 PLXNB1 PMS2P1 POMT2 PPP1R37 PPP2R5A PRKAA2 PRKN
PRPF38B PRPF6 PRRG2 PRUNE1 PSD PSMB1 PSPH PTPN11 PUM2 QRSL1 RAD51 RALB RANBP17 RASA3 RASSF8 RAX RCAN3 RERE RMI1 RNASEH2B RNF38 ROBO4 ROM1 RPL6 RRP9
RTN4 SACM1L SBF1 SBNO1 SCNN1D SDF4 SEC24D SEMG2 SETD4 SIDT1 SIM1 SIRPG SKA1 SKIC8 SLAMF1 SLC17A1 SLC22A17 SLC24A2 SLC25A42 SLC39A2 SLC52A2 SLC66A3 SLC7A2 SNTG2 SORT1
SPACA9 SRGAP2 SRPX2 SVEP1 SYNJ2 TAF4 TAS2R8 TBX5 TBXAS1 TDRD1 TFEB TIMM9 TLE1 TM2D1 TMED10 TMEFF1 TMEM50A TMSB4Y TNFRSF10D TNFSF18 TNFSF4 TRAF3IP2 TRBV10-2 TRDMT1 TREX2
TRIM46 TRPC7 TTC22 TYRO3 UBA3 UBE3C UBR5 USP21 USP4 USP7 VPS54 WT1-AS XCR1 XPA XPNPEP2 YBX2 YIPF1 ZBTB25 ZBTB7C ZNF174 ZNF197 ZNF639 ZNF764 ZNF770 ZP2
